# WWC2

Organism: Homo sapiens
Source: CM4AI KOLF21J CRISPRi Gene Perturbation Atlas, Harmonizome

Up-regulated genes (176):
ABCA8, ABCC11, ADAMTS20, ADAT3, ADGB, AHSA1, ALDH4A1, ANGPTL3, AOC3, APOH, ARMH3, ASB10, ASTL, BARX1, BRICD5, C10orf105, C2orf66, C9orf152, CBX8, CCDC159, CCND3, CD163, CD200R1, CD48, CDHR4,
CEACAM16, CFAP45, CHAD, CIZ1, CLCN1, CLEC4A, CLEC6A, CLXN, CNNM1, COBLL1, CPHXL, CPLANE2, CPSF4L, CRNKL1, CST7, CXCL13, CXCL14, CYP26C1, CYP3A7, DAPL1, DCAF8L1, DCST1, DDB2, DNAAF6, DNAJC4,
DSG3, ERVW-1, ESPNL, FAM209B, FAM90A26, FBLN5, FLOT1, FLRT3, FOXRED1, GBA3, GBX2, GGN, GGT5, GIPC3, GJA10, GNAT3, GRXCR2, GSDMA, GTF2A1L, H3C3, HEMGN, HHIPL2, HLA-G, HPX, HS3ST5,
ICAM2, IL1B, IL2RA, IL5RA, ITGA8, IZUMO3, KCNN4, LAMB3, LEPROT, LHX1, LRRC31, LRRC69, LRRFIP1, MAB21L3, MAGED4, MAPK11, MDFIC2, MEIG1, MEOX2, MICA, MRPL1, MYEOV, NPR2, NR2F1, NUTM2F,
OLIG1, OPRK1, OR2B6, OR2F1, OR52E5, OR52P1, OSR2, P2RY13, P3H4, PATE4, PCDHB10, PDE7B, PKP1, PLA2G2A, PLET1, PPDPFL, PRDM12, PRDM2, PRR35, PRSS50, PSKH2, PTGIR, PTGR1, PYHIN1, RADIL,
RHOBTB1, RTL5, S100A1, SACK1A, SCNN1B, SEC23A, SH2D1B, SHC1, SLC25A45, SLC30A4, SLC35G5, SLC36A2, SMIM9, SMLR1, SMPD1, SPACA1, SPATA22, SPINK4, SRSF11, STMND1, STXBP5, TADA2A, TAF9, TAFA3, TAP2,
TAS2R43, TBC1D1, TBC1D26, TCN1, TEX101, TLDC2, TLE1, TM4SF20, TMEM31, TNFRSF1B, TRIM34, TRIM7, TRMO, TRPM6, TSPAN32, TUBA4B, UBE2S, UBXN6, UFL1, XCL1, XKR3, ZEB1, ZNF423, ZNF462, ZNF534,
ZNF582
